# Alendronic Acid-138 mg/kg in CMC-Rat-Heart-1d

Organism: Rattus norvegicus
Source: Enrichr library DrugMatrix
Set type: genes differentially expressed in rat or human cells and tissues after a compound
Resource: https://ntp.niehs.nih.gov/drugmatrix/

Up-regulated or higher (275):
Ccdc141, Mybpc3, Cops9, Timm8a1, Sypl1, Cul3, Pole4, Ldb3, Lamb1, Ankrd9, Oxr1, Hprt1, Raly, Ndufs6, Aldh6a1, Macrod1, Trex1, Uqcrc2, Rrad, Pnrc1, Myh9, Cxcl11, Tspan3, Tmem38a, Tcf4,
Popdc2, Armcx3, RT1-Da, Ptpn11, Ndufa3, Tfam, Hcfc1r1, Btbd1, Retreg1, Ndufaf8, St3gal6, Dusp3, Slc16a1, Marchf6, Prkar1a, Ndufb8, Bag3, Cpt1b, Fmc1, Akr1b1, Rere, Qki, Sptbn1, G0s2, Immt,
Suclg1, Ybx1, Jam2, Trim5, Gja1, Atp5f1a, Ndufa5, Nap1l4, Mrfap1, Actn2, Srsf11, C20h6orf136, Rgs5, Hibadh, Scn7a, Sdhb, Amfr, Cs, Selenbp1, Herpud1, Rufy1, Tnni3, Epha8, Hadhb, Mdh1,
Ldhb, Fyco1, Dram2, Apoo, Rbpms2, LOC685548, Dhrs11, Ckm, Ccdc47, Cdc50a, Atp2b1, Kcnh1, Slc20a2, Ramp2, Usp28, Hopx, Schip1, Kdelr1, Nnt, Mavs, Hrc, Dyrk2, Obscn, Ltbp4, Smarca4,
LOC120101643, Tgfbr2, Pdhx, Gspt1, Cox10, Acat1, Mfn2, Spag9, Etfb, Coq10a, Acss2, Crat, Ube2b, Mrpl43, Kcnk3, Mylk3, Afg3l2, Sugp2, Slc38a2, Serf2, Sod2, Fhl2, Rps20, Ldhal1, Rhot1,
Bpnt1, Akt1, Got2, Cox6a2, Mfn1, Pyroxd2, Smpd1, Araf, Usp14, Ankmy2, Fam89b, Tns1, Samm50, Sdhd, Arhgap21, Acaa2, Mrpl30, Atp5mc3, Plaat3, Nudt4, Pln, Gnb3, Hhatl, Ehd1, Spink8,
Clk4, Rnf10, Ddc, Ndufb5, Tgoln2, Acsl1, Bcas2, Myadm, Penk, Hspb7, Acadvl, Fabp4, Txlnb, Dsp, Mypn, Cox7b, Mlycd, Gfm1, Otud4, Mrpl16, Bola3, Hspb6, Sert1, Acadm, Smtn,
Lamtor2, Acads, Tdrd3, Ivd, Hnrnpk, Tmem65, Sorbs1, Acta2, Brox, Vps29, Akap17a, Slc25a20, Ptgr2, Nedd4, Nomo1, Chchd3, Smurf2, Tle5, Fth1, Mrpl53, Efr3a, Retsat, Cd36, Dhrs7c, Wdr1,
Pofut2, Mrps16, Cd74, Pitrm1, Psmd12, Itgb1bp2, Mmp15, Ints13, Vegfa, Atp5f1d, Kcnt1, Canx, Ndufb10, Tpm1, Pcca, Hbs1l, Trak1, Napa, Slc12a7, Sts, G3bp2, Cdv3l1, Ctnnal1, Cav1, Dock9,
Psmb4, Ppp2cb, Pde4dip, Tpd52l1, Tspan12, Nexn, Pecam1, Nploc4, Hspa5, Ugp2, Rbm39, Mtus1, Mrps9, Rpl29, Bmal1, Klc1, Pdk2, Dlc1, Fam120a, Bckdhb, Mrps7, Agrn, Cpd, Kgd4, Ndufv2,
Coa5, Ppp1r3c, Trim35, Ccnd2, Pfkm, Arl2bp, Pmpca, Clpx, Derl1, Cox8b, Vdac2, Mpc1, Akt2, Slc35f5, Rpl23, Pdk1, Mims1, Cept1, Bag6, Rab12, Trim72, Bckdk, Echs1, Clic2, Ttn

Down-regulated or lower (325):
Hmga2, Ubr7, Ap2m1, Ppp1r18, Cnn1, Tgfb3, Tsc22d4, Etnk1, Uqcrh, Plod2, Adsl, Ucp2, Use1, Rps3a, Zeb1, Rps6, Tgm2, Atp5mc1, Txnip, Bhlhe41, Dusp7, Ift43, Fgl2, Hand1, Phospho1,
Gpx3, Snw1, Cnot7, Lum, Clns1a, Mrpl17, P4hb, Jtb, Id3, Slc25a3, Sfr1, Lamp1, Papolb, Selenof, Csrp3, Pts, Stard7, Usp2, Ivns1abp, Cavin3, Dapk1, Psmd3, Kank1, Timm23, Baat,
Calm3, Plaa, Plpp7, Podxl, Sln, Tagln, Hadh, Rpsa, Tob2, Coq3, Atp5f1c, Dcn, Ppp2r1b, Ybx3, Alas1, Tpm2, Rpl6, Csde1, Atp5mc2, Tpt1, Abhd8, Rnasek, Anxa5, Myh11, Tubb5,
Fam111a, Aoc3, Apoe, Atp6v1c1, Alox15, Tubb4b, Ssr2, Sec11a, Slc25a4, Eln, Pcsk6, Rpl10a, Plec, Fkbp1a, Pcolce, Map2k5, Usf2, Pabir1, Per1, Depp1, Nlgn2, Pgap6, Adprhl1, Maged2, Smim8,
Psma1, Tuba1b, Tmed9, Smad5, Adora3, Acta1, S100a4, Ccn2, Rbp1, Snx3, Rsl1d1, Ppif, Rheb, Tmem50a, Phb2, Ctbp1, Ywhah, Ibsp, Dlat, Ppfibp1, Gstp1, Sorbs2, Tceal9, Cd63, Txn1,
Bgn, Crym, Rhoc, Psmd2, Hspa8, Snrpel1, Bpgm, Rab5if, Atp5mf, Npc2, Rps15, Pdlim1, Cdc5l, Fhl1, Ifngr1, Tmem126a, Tmed7, Ptgis, Swi5, Inhbe, Mmp14, Sertad1, Map4k3, Capn15, Shmt2,
Nrep, Col4a1, Pfdn1, Psme1, Rack1, Igfbp5, Col5a1, Cog2, Mrpl15, Ppp2ca, Baiap2, Col1a1, Pttg1ip, Srsf5, Pccb, Itga8, Cdc42, Hk1, Hnrnpm, Dus1l, Pgk1, Arid2, LOC100125365, Myl3, Mxd4,
Gadd45a, Rps11, Sparc, Npm1, Churc1, Lage3, Pdlim3, Polr2g, Mrps33, Atp5pb, Rpl10, Mrps5, Mag, Col4a5, Asic3, Atp1b1, Cbx6, Rpl39, Mgat3, Gclm, Lmcd1, Perp, Abra, Rps8, Smad4,
Fam162a, Gpc1, Kcna2, Pola2, Mrpl41, Vps51, Sulf2, Cox5a, Vegfb, Psma2, Snn, Ddit4l, Arf5, Mfap5, Nipsnap1, Papola, Btg2, Tpm4, Calm2, Gbe1, Naxe, Lrpprc, Ccng1, Cltc, RGD1564906,
Nme2, Nptxr, Rbis, Psma5, Hnrnpa1, Mmp2, Efnb3, Tagln2, Psmd11, Loxl1, Mfge8, RGD1561181, Clcn1, Acadl, Ndel1, Smim7, Nfib, Postn, Lmod2, Dynll1, Cisd1, Flna, Hacd1, Grpel1, Rbbp7,
Dstn, Sesn1, Psmg1, Atp5po, Csrp1, Itga7, Itm2c, Mtx2, Chd4, Ghdc, Bzw2, Babam2, Anxa1, Eef1g, Eci3, Abi1, Tnfrsf12a, Rnase4, Selenow, Gsta2, Pld2, Fem1b, Bri3, Sgcb, Rps17,
Ccn3, Nedd8, Chmp5, C1qc, Cidea, Sparcl1, Esd, Itpa, Gdi2, Adamtsl4, Wdr83os, Klhl41, Ndufb11, Rpl12, Enc1, Ube2r2, Eif4ebp1, Akr1a1, Prdx2, Tln2, Pklr, Pla2g5, Dennd5a, Katnbl1, Pdp1,
Sh3bgr, Casq1, Hspe1, Slc2a4, Serpini2, Gda, Cisd3, Vim, Exosc4, Mgp, Pmp22, Alas2, Stat3, Arf4, Fh, Cfl1, Fbln5, Tafazzin, Timm21, Cavin2, Wsb2, Ehd4, Psmc2, Vdac3, Usp5
